Organism: Mus musculus
Source: LncRNA2Target, expression changes after lncRNA knockdown or overexpression

Genes that go up (913):
1110004F10Rik, 1700084J12Rik, 2010320H13Rik, 2900026A02Rik, 2900097C17Rik, 9030411K21Rik, 9530068E07Rik, 9530076L18, A730008H23Rik, Aadac, Abcg2, Abhd13, Abhd17b, Abi1, Abl1, Abr, Acadsb, Acat3, Acly, Actb, Actg1, Actn4, Actr1b, Actr8, Acvr1,
Adam11, Adcy2, Adcy3, Adgra3, Adipor1, Adk, Adnp2, Adss, Afg3l2, Aifm1, Ajuba, Ak4, Akap1, Akap17b, Aldh18a1, Alox15, Alyref2, Alyreffm10, Anapc1, Ankmy2, Ankrd10, Ankrd13a, Ankrd27, Ankrd40, Ano1,
Anxa4, Ap1ar, Aplp2, Arap1, Arf3, Arf4, Arf6, Arfgef1, Arglu1, Arl6, Armc1, Armc10, Armcx1, Arnt2, As3mt, Asb3, Atf1, Atf6b, Atg3, Atp2a1, Atp2a2, Atp2c1, Atp5f1a, Atp6ap1, Atp6v1e1,
Atp8b2, Axl, B4galt1, B4galt6, Bag2, Bag4, Banf1, BC005537, BC005624, BC023202, BC048507, Bcat1, Bccip, Bex4, Bhlhb9, Bid, Bivm, Brap, Brix1, Btbd7, Btf3, Btg1, Btg3, Bub1b, C030009O12Rik,
C130083B21Rik, C1qbp, Cacul1, Cacybp, Calm1, Calu, Cand1, Canx, Cap1, Cap2, Capn2, Caprin1, Capza1, Carmil1, Cbx3, Ccar2, Ccdc127, Cct4, Cct6a, Cct6b, Cd164l2, Cdc23, Cdc42se1, Cdca4, Cdca7l,
Cdk2, Cdkn1b, Cdr2, Cdyl, Cebpa, Cecr2, Cep120, Cep164, Cep170, Cep78, Cers2, Cetn2, Chmp3, Chtop, Ciao2a, Ciapin1, Clasp2, Clcn3, Clint1, Clns1a, Clstn1, Cltc, Cnbp, Cnksr3, Cnn3,
Cnot1, Cnot11, Cnot2, Cnot9, Cnst, Cog3, Cog6, Copb1, Copb2, Cpox, Cpt1a, Crhbp, Cripto, Crlf3, Crnkl1, Crot, Cry1, Cse1l, Ctbp2, Ctbs, Ctdp1, Ctnnal1, Ctnnd1, Ctps1, Cttn,
Cul4a, Cyfip1, Cyp20a1, Cyrib, Dact1, Dbf4, Dcaf10, Dcaf6, Dctd, Dcun1d5, Ddx18, Dedd, Dennd11, Derl1, Dhx15, Dip2a, Dip2c, Dis3l, Dlat, Dlg1, Dll1, Dmrt1, Dmtf1, Dna2, Dnah2,
Dnaja2, Dnaja3, Dnaja4, Dnajb4, Dnajb5, Dnajc14, Dnajc8, Dock7, Dpy19l1, Dse, Dstn, Dusp6, Dync1i2, Dync1li1, Dynll1, Dyrk1a, E2f5, E2f8, Echdc1, Edem1, Eef1a1, Eef1d, Eftud2, Ehmt1, Eif1a,
Eif2a, Eif2ak3, Eif4a1, Eif4b, Eif4g2, Elac1, Elavl1, Elf1, Eloa, Elovl5, Elp2, Emg1, Enoph1, Entr1, Epb41l1, Epb41l2, Epb41l3, Eps15, Ercc6l, Ercc6l2, Erlin2, Esd, Etv5, Etv6, Exoc2,
Exosc7, Ezh2, Fam169a, Fam91a1, Fancd2, Fancg, Farsb, Fbxl14, Fbxl5, Fbxo11, Fbxo34, Fbxo46, Fbxo8, Fchsd2, Fez2, Fgf11, Fkbp14, Fkbp1a, Fli1, Flna, Fn3krp, Fnbp4, Fndc3a, Foxk2, Foxn2,
Frat1, Frmd4b, Fto, Fubp1, G3bp1, Gab1, Galm, Gas2, Gatad1, Gatad2a, Gdi2, Gemin4, Gemin6, Get1, Gfm1, Ggcx, Ghitm, Gigyf1, Ginm1, Gja1, Gk, Glud1, Glyr1, Gm16477, Gm6548,
Gm8556, Gmcl1, Gmps, Gna11, Gna13, Gnb1, Gng10, Gnl3, Gnl3l, Golga7, Golph3l, Golt1b, Gopc, Gpbp1l1, Gpd1l, Gpd2, Gpr153, Gpt2, Grk5, Grpel1, Gspt1, Gsx2, Gtf2h2, Gtf2h3, Gtf3c1,
Gusb, Gvin3, Gzf1, H1f0, Hace1, Hadha, Has2, Hbs1l, Hdac2, Hdgf, Heatr3, Herc4, Herpud2, Hif1a, Hivep1, Hivep2, Hmgb1, Hmgb1-ps7, Hmx1, Hnrnpa1, Hnrnpa1l2-ps2, Hnrnpc, Hnrnpd, Hnrnpf, Hnrnpk,
Hnrnpl, Hnrnpll, Hnrnpu, Hopx, Hsp90aa1, Hsp90ab1, Hspa2, Hsph1, Hyou1, Ice1, Idh1, Idh3a, Ift70a1, Ift88, Igdcc4, Igf2bp2, Igfbp4, Ikbkb, Il13ra1, Ilkap, Impdh2, Impg2, Inafm2, Ing2, Inhbb,
Inpp5f, Ints10, Ints4, Ints6, Ints8, Ipo5, Ipo9, Iqgap2, Irak2, Isy1, Itgb1, Itprid2, Ivns1abp, Jarid2, Jpt2, Jund, Jup, Kars1, Kcns3, Kctd5, Kctd7, Kdelr2, Kdm2b, Kdm3b, Kdm5c,
Khdrbs1, Kif16b, Kif1c, Kif3b, Kif7, Kifbp, Klhl12, Klhl23, Klhl9, Kmt2d, Knop1, Kpna6, Krit1, Krtap13-22, L2hgdh, Lancl2, Lap3, Large1, Lasp1, Lats2, Lbh, Lbr, Ldah, Ldlr, Lemd3,
Lenep, Leng8, Lhx6, Lpcat1, Lratd1, Lrp8, Lrrc28, Lrrc41, Lrrc42, Lrrc47, Lrrc49, Lrrc59, Lrrc61, Lsm1, Lsm14a, Lsp1, Lta4h, Ltbp1, Luc7l3, Lyar, Lyst, Macrod2, Macroh2a2, Magee1, Mak16,
Map2, Map7d2, Mapk14, Mapk4, Mapk8, Mapkap1, Mapkapk3, Mbd6, Mc4r, Mccc2, Mcf2l, Mcl1, Mcm3ap, Mcm4, Mcmbp, Med18, Med23, Mepe, Metap2, Mettl4, Mex3c, Mfap1a, Mfn1, Mief1, Mims1,
Mmgt1, Mog, Morc2a, Morc3, Morf4l1, Mpdz, Mphosph6, Mrpl15, Mrpl22, Mrps31, Msantd2, Msantd3, Msl3, Msn, Mta2, Mtap, Mtcl1, Mtcl3, Mterf3, Mthfd1, Mthfd1l, Mtmr14, Mtmr2, Mtx2, Mxra7,
Myc, Mycn, Myef2, Naa25, Naa40, Naca, Nbr1, Ncbp1, Nckap1, Ncoa4, Ncs1, Ndufs4, Net1, Nfx1, Ngly1, Nim1k, Nln, Nmnat2, Nnt, Noa1, Nol7, Nono, Nr3c1, Nrarp, Nrn1,
Nsa2, Nscme3l, Nsmce3, Ntn1, Nudcd1, Nudt21, Numb, Nup155, Nup160, Nup35, Nup98, Nxf1, Oat, Or4c12b, Osbp, Osbpl11, Otud6b, Ovch2, Pabir2, Pabpc4, Pafah1b2, Pafah2, Paics, Paip1, Pan3,
Parg, Parp1, Parp2, Patz1, Pbx1, Pbx2, Pccb, Pcf11, Pcgf3, Pcgf6, Pcid2, Pcnp, Pcsk7, Pcyox1l, Pcyt1b, Pdcd4, Pdcd6, Pdcd7, Pde7a, Pdia4, Pdk1, Pebp1, Pex3, Pex5, Pfas,
Pgrmc1, Pgrmc2, Phf12, Phf8, Phka1, Phkb, Phlpp1, Pi4k2b, Pi4kb, Pigm, Pik3c3, Pja1, Pknox1, Plat, Plekha3, Plin3, Pno1, Pola2, Poldip3, Polr1d, Polr2b, Ppfia1, Ppp1cc, Ppp1r3d, Ppp1r8,
Ppp2ca, Ppp2r1b, Ppp2r3c, Ppp2r5a, Ppp3r1, Ppp4c, Ppwd1, Pramel12, Prcc, Prdx1, Prepl, Prkar1a, Prkci, Prkd3, Prmt1, Prorp, Prps2, Prr3, Prune2, Psat1, Psip1, Psma6, Psmd2, Psmd6, Psmd9,
Ptger4, Ptges3, Ptk2, Ptk7, Ptpn12, Ptpn9, Ptprs, Pum1, Pus1, Pus7, Pus7l, Pwp1, Pxdn, Qrich1, Rab31, Rabgef1, Rabif, Ranbp1, Rap1gap2, Rap2b, Rasl11a, Rassf3, Rbbp4, Rbbp5, Rbbp7,
Rbm14, Rbm15, Rbm15b, Rbm17, Rbm39, Rbm45, Rbm47, Rbpms, Rcc1, Rdh13, Reep2, Reep5, Reps1, Rer1, Rerg, Rflnb, Rheb, Rhoa, Rhot1, Ripk2, Rmc1, Rmdn3, Rnaseh1, Rnf113a2, Rnf115,
Rnf19b, Rnf2, Rnf217, Rnps1, Rpap2, Rpf1, Rpl7a, Rpl7l1, Rplp0, Rplp1, Rpp38, Rps14, Rps6ka2, Rreb1, Rrp8, Rsl24d1, Rsrc2, Rsu1, Rtl6, Rxylt1, Ryk, S1pr2, Safb, Sart3, Sav1,
Sdha, Sec23a, Sec23ip, Sec62, Selenok, Sema4b, Senp1, Senp3, Sephs1, Sephs2, Serpine2, Setd3, Setdb1, Sf3b6, Sfrp2, Sgcg, Sgms2, Sh3pxd2b, Shc1, Shoc2, Shprh, Sik1, Sin3a, Siral2, Ska3,
Slain1, Slc10a7, Slc20a2, Slc25a15, Slc27a1, Slc27a2, Slc30a9, Slc33a1, Slc39a10, Slc39a9, Slc4a7, Slc72a1, Slf2, Slitrk6, Smad3, Smad4, Smarca2, Smarcc2, Smyd4, Snd1, Snrpd3, Snw1, Snx14, Snx4, Snx9,
Socs6, Sp8, Spag7, Spats2, Specc1l, Sppl3, Srbd1, Srp19, Srpk1, Srprb, Srsf2, Srsf4, Ssr3, Ssx2ip, St13, St3gal4, St8sia4, Stag2, Stambpl1, Stard7, Stat1, Stau1, Steep1, Strip2, Stt3b,
Suclg2, Sumo2, Sumo3, Supt16, Supv3l1, Surf6, Syn3, Taf11, Taf4, Tal1, Tbc1d23, Tbce, Tbcel, Tbk1, Tcea1, Tceal8, Tcf3, Tcf7, Tcfl5, Tcp1, Tcp11l2, Tdp2, Tead2, Terf2ip, Tet3,
Tfdp1, Tgif1, Thada, Thap1, Thap11, Thbs1, Thumpd3, Tial1, Timm29, Tm9sf1, Tmed7, Tmed8, Tmem168, Tmem205, Tmem231, Tmem260, Tmem263, Tmem45a, Tmem87a, Tmpo, Tmsb10, Tmsb4x, Tnfrsf11b, Tnfrsf21, Tnpo3,
Tomm20, Tpbg, Tpk1, Tprg1l, Trappc11, Trib2, Trim6, Trio, Trmt10a, Trmt10c, Tsnax, Tstd2, Ttk, Tub, Tubgcp3, Twnk, Txndc2, Txnl1, Tyw1, Uap1, Uba2, Ube2n, Ubfd1, Ubl3, Ubp1,
Ubqln1, Ufl1, Uhrf1, Urb1, Urb2, Usf1, Usp10, Usp14, Usp22, Usp32, Usp33, Usp47, Usp8, Usp9x, Utp15, Uvrag, Vamp7, Vapa, Vash2, Vasp, Vcl, Vmp1, Vps13a, Vps4b, Wdfy2,
Wdhd1, Wdr26, Wdr5, Wee1, Wsb1, Xbp1, Xkr5, Xkr8, Xxylt1, Yipf1, Yme1l1, Ythdf2, Ywhab, Ywhae, Ywhag, Zbtb14, Zc3h14, Zcchc14, Zcchc3, Zdhhc6, Zfp110, Zfp235, Zfp317, Zfp369, Zfp410,
Zfp422, Zfp423, Zfp451, Zfp512, Zfp532, Zfp655, Zfp715, Zfp746, Zfp94, Znhit3, Znhit6, Znrf2, Zw10

Genes that go down (522):
1110006O24Rik, 1110059G10Rik, 1110065P20Rik, 1300002E11Rik, 1700030K09Rik, 2210016L21Rik, 2300009A05Rik, 2310009B15Rik, 2310010J17Rik, 2410006F04Rik, 2510002D24Rik, 2610005L07Rik, 4632415L05Rik, 4930481A15Rik, 4930526I15Rik, 9230114K14Rik, 9430038I01Rik, Aars2, Abce1, Abhd1, Acbd3, Acbd7, Acin1, Adat3, Afdn,
Aff3, Aftph, Ahdc1, Aimp2, Akap13, Akirin1, Aldh3b1, Ambra1, Amer1, Amhr2, Ammecr1, Ankrd11, Ankrd26, Ankrd39, Arhgap10, Arhgap5, Arid5b, Arsa, Atad2b, Atp5me, Atp5mf, Atp5mj, Atp5mk, Atp5pf, Atp6v0e,
Atp6v1f, Atxn7l3, B230219D22Rik, B230369F24Rik, Bach1, Basp1, Bax, Baz2a, Bckdha, Bdp1, Borcs7, Brd4, Bri3, Calcoco2, Cald1, Camta1, Carm1, Casp3, Cbx1, Ccdc15, Ccdc186, Ccdc59, Ccdc77, Ccdc85a, Cchcr1,
Ccm2, Ccnl1, Ccs, Cd59a, Cd99l2, Cdc37l1, Cdc42bpg, Cdca8, Cdk13, Cdk5rap2, Cenatac, Cenph, Cenps, Chaserr, Chd8, Ciao2b, Cidea, Ckap4, Ckap5, Clip1, Cmip, Cnih4, Commd1, Comt, Coq7,
Cox14, Cox16, Cox6b1, Cox6b2, Cox7a2, Cox7b, Crtc2, Crybg2, Csnk1e, Ctdspl2, Ctsh, Cux1, Cwc27, Cyb561d2, Dalrd3, Dbt, Dcp2, Ddx23, Ddx42, Ddx6, Dgcr6, Dhx29, Dicer1, Dlgap4, Dmac2l,
Dnajc1, Dnajc3, Dtnbp1, Dusp7, Dynlt1b, Dzip3, E130308A19Rik, Ecsit, Eea1, Ehd1, Eif3c, Eif4e3, Eif4ebp2, Elob, Emc10, Emc4, Emd, Enc1, Enkd1, Entpd4, Ep400, Epn2, Esf1, Exosc5, Fam178b,
Fam193a, Far1, Fbrsl1, Fbxo10, Fbxo21, Fbxw7, Fdx1, Fgfr1op2, Fign, Fmr1, Fndc4, Foxp1, Frmd5, Frrs1, Fthl17e, Fxn, Gabarapl1, Ganab, Gatd3a, Gbf1, Gdf3, Get3, Ghdc, Gjb3, Gla,
Glod5, Glrx2, Gm10401, Gm12830, Gm12854, Gm20091, Gm5589, Gmfb, Gng5, Gnptg, Golgb1, Gon4l, Gpank1, Gpatch8, Gpr180, Grcc10, Grem1, Grn, Gsta4, Gtf2a2, Gxylt1, H1f1, H1f10, H1f3, H1f4,
H1f5, H2ac1, H2ac18, H2ac23, H2ac4, H4c1, H4c14, H4c16, H4c4, H4c6, Haus7, Helb, Hemk2, Higd2a, Hint2, Hmg20b, Hnrnpa0, Hook1, Hsd17b7, Htatsf1, Idh3g, Ift46, Isoc1, Itgae, Jmjd7,
Keap1, Kif20b, Klf3, Klhl28, Kmt2e, Knl1, Krt10, Krtcap2, Lactb, Laptm5, Larp4b, Lars2, Lipa, Lmnb1, Lrrc8a, Lsm5, Lyrm2, Mad2l1bp, Mafg, Magi2, Malat1, Malsu1, Manbal, Map3k4, Mapk1ip1,
Mbtd1, Med22, Med9, Metrn, Mideas, Mif, Miga1, Mink1, Mirg, Mmgt2, Mpp7, Mras, Mri1, Mrpl21, Mrpl30, Mrpl36, Mrpl54, Mrpl55, Mrps10, Mrps16, Mrps21, Mrps5, Msrb1, mt-Co2, Mt2,
Mterf2, Mthfs, Mtrfr, Myg1, Myo6, N4bp2l2, Ncoa1, Ncoa6, Ndufa1, Ndufa11, Ndufa3, Ndufb1, Ndufb3, Ndufb4, Ndufc1, Ndufs6, Ndufs7, Ndufs8, Nek7, Nek8, Nf1, Nfatc2ip, Nfatc3, Nfatc4, Nkapd1,
Nol8, Nop53, Nudt16l1, Numa1, Nvl, Ormdl3, Osgin2, Ost4, Otud7b, Pals2, Parn, Pdgfa, Pdlim4, Pdzd11, Peg10, Pex11a, Pex16, Pex39, Pfdn1, Pfdn6, Pgf, Phc3, Phlda2, Phpt1, Pigbos1,
Pip4p1, Pisd-ps3, Plekha5, Pmel, Poc1a, Pofut2, Pole3, Polr1g, Polr2f, Pomt1, Pop5, Ppig, Ppp1r13l, Ppp2r5e, Prr13, Prtg, Psmb10, Psmc3ip, Ptbp3, Ptges, Ptms, Ptpn11, Ptprz1, Pura, Pxmp4,
Qtrt1, Rabep2, Rabl6, Rad18, Rae1, Ramac, Rbis, Rbm27, Rce1, Reep3, Resf1, Rest, Rexo1, Rgp1, Rif1, Rmrp, Rn18s, Rn28s1, Rnaseh2c, Rnf121, Rnf126, Rnf166, Rnf168, Rnf17, Rnf215,
Rnf6, Rock1, Rp9, Rpl13a, Rpl22l1, Rpl24, Rpl36a, Rpp21, Rps28, Rps29, Rps3, Rps8, Rpusd1, Rpusd3, Rrbp1, Rsf1, Safb2, Samd1, Sdccag8, Sec61g, Selenom, Selenot, Sem1, Sema6c, Serp2,
Setd5, Sft2d3, Sgf29, Shkbp1, Slc25a11, Slc35b1, Slc75a1, Slirp, Smarca4, Smarca5-ps, Smg6, Smim13, Smim8, Snap29, Snhg16, Snhg17, Snhg3, Snhg7, Snora3, Snrnp35, Snrpc, Snrpe, Snx27, Snx30, Spr,
Spsb2, Sptan1, Stim1, Stk4, Stmp1, Susd4, Suz12, Syf2, Synm, Syt10, Taf1, Taf3, Tasor, Tbc1d16, Tbc1d22a, Tbx3, Tcof1, Tep1, Tfdp2, Timeless, Timm10b, Timm17a, Timm17b, Tln2, Tm7sf2,
Tmed9, Tmem143, Tmem223, Tmem258, Tmem37, Tmem42, Tmem88, Tnrc18, Tomm7, Top2a, Tor1b, Tpgs1, Tpr, Traip, Trim56, Trmt112, Trnau1ap, Trp53-ps, Trp53inp1, Tsc22d4, Tspan13, Ttc4, U2af1, U2surp, Ube2o,
Ubl4a, Ubl5, Ubn1, Ubr2, Ubxn2a, Ubxn4, Ufm1, Unc5b, Uqcc6, Uqcrq, Usp36, Usp42, Usp49, Utf1, Utp14a, Utrn, Vapb, Vps16, Vps37a, Wasf2, Wdfy3, Wdr45, Wdr83os, Wipi1, Wnk1,
Wwc1, Wwtr1, Zbtb12, Zbtb43, Zbtb7a, Zc3h8, Zdhhc12, Zdhhc16, Zfp13, Zfp212, Zfp322a, Zfp607a, Zfp612, Zfp652, Zfp664, Zfp668, Zfp704, Zfp710, Zfp955b, Zfp97, Zmiz1, Zranb2

Experiment: linc1589 experiment 149
